Organism: Homo sapiens
Source: Harmonizome dataset LINCS L1000 CMAP Signatures of Differentially Expressed Genes for Small Molecules
Set type: small molecule perturbation
Association: gene-small molecule associations by differential expression of gene following small molecule perturbation
Measurement: gene expression by L1000 assay

Increased expression (43):
- ARID5B (AT-rich interaction domain 5B)
- COL5A1 (collagen type V alpha 1 chain)
- COLEC12 (collectin subfamily member 12)
- CAPN1 (calpain 1)
- DNAJB2 (DnaJ heat shock protein family (Hsp40) member B2)
- PROS1 (protein S)
- WFDC2 (WAP four-disulfide core domain 2)
- TAGLN (transgelin)
- MXRA5 (matrix remodeling associated 5)
- CFB (complement factor B)
- ACTA2 (actin alpha 2, smooth muscle)
- TPM2 (tropomyosin 2)
- NNMT (nicotinamide N-methyltransferase)
- LOC100505650
- SCNN1A (sodium channel epithelial 1 subunit alpha)
- NUPR1 (nuclear protein 1, transcriptional regulator)
- NXN (nucleoredoxin)
- BCAM (basal cell adhesion molecule (Lutheran blood group))
- TUBB6 (tubulin beta 6 class V)
- 1060P11.3
- CRABP2 (cellular retinoic acid binding protein 2)
- SSPN (sarcospan)
- FOXO4 (forkhead box O4)
- ATF3 (activating transcription factor 3)
- PXDN (peroxidasin)
- LDOC1 (LDOC1 regulator of NFKB signaling)
- THAP11 (THAP domain containing 11)
- MYL9 (myosin light chain 9)
- SLC2A3 (solute carrier family 2 member 3)
- LOX (lysyl oxidase)
- LMCD1 (LIM and cysteine rich domains 1)
- CALD1 (caldesmon 1)
- C3 (complement C3)
- ABHD4 (abhydrolase domain containing 4, N-acyl phospholipase B)
- ICAM1 (intercellular adhesion molecule 1)
- COL1A1 (collagen type I alpha 1 chain)
- IGFBP3 (insulin like growth factor binding protein 3)
- QPRT (quinolinate phosphoribosyltransferase)
- TSPAN13 (tetraspanin 13)
- FOLR1 (folate receptor alpha)
- FKBP1B (FKBP prolyl isomerase 1B)
- HERPUD1 (homocysteine inducible ER protein with ubiquitin like domain 1)
- CDKN1C (cyclin dependent kinase inhibitor 1C)

Decreased expression (38):
SPRY4, GOLM1, CALM1, IGHD, ZWINT, CDC20, ASF1B, FABP7, NETO2, CA2, RRM2, EPN2, USP1, RFC2, UBE2S, UBE2C, DTL, POLE2, TARP, ETV5, SUV39H1, LIG1, MELK, CDC25A, MCM5,
SLC16A3, CCND1, NUP85, MCM7, TMPO, PCNA, MCM3, HSPA6, RFC4, PHLDA1, DUSP6, MCM2, SLC20A1

Gene set: BRD-K37687095_AZD-8330_MDAMB231_24_h_1.11_um
